Organism: Homo sapiens
Source: Enrichr library LINCS L1000 Chem Pert
Set type: genes differentially expressed after treatment with a drug or compound
Resource: https://clue.io/

Up-regulated or higher (8):
- ACTL7A (actin like 7A)
- CASP6 (caspase 6)
- IER3IP1 (immediate early response 3 interacting protein 1)
- IGHM (immunoglobulin heavy constant mu)
- LPGAT1 (lysophosphatidylglycerol acyltransferase 1)
- NPEPL1 (aminopeptidase like 1)
- PTK2B (protein tyrosine kinase 2 beta)
- REEP4 (receptor accessory protein 4)

Down-regulated or lower (23):
- ADM (adrenomedullin)
- ALPK1 (alpha kinase 1)
- ANGEL2 (angel homolog 2)
- APEH (acylaminoacyl-peptide hydrolase)
- ARPC2 (actin related protein 2/3 complex subunit 2)
- ATG4A (autophagy related 4A cysteine peptidase)
- ATG9A (autophagy related 9A)
- BCR (BCR activator of RhoGEF and GTPase)
- BRD4 (bromodomain containing 4)
- BTBD3 (BTB domain containing 3)
- BZW1 (basic leucine zipper and W2 domains 1)
- CCDC81 (coiled-coil domain containing 81)
- CCNH (cyclin H)
- CDH2 (cadherin 2)
- CTNNA1 (catenin alpha 1)
- EHMT1 (euchromatic histone lysine methyltransferase 1)
- EI24 (EI24 autophagy associated transmembrane protein)
- GRN (granulin precursor)
- LDAH (lipid droplet associated hydrolase)
- LINC00574 (long independently transcribed non-coding RNA 574)
- MVB12B (multivesicular body subunit 12B)
- PLEKHH3 (pleckstrin homology, MyTH4 and FERM domain containing H3)
- RAC2 (Rac family small GTPase 2)

Gene set: CPC003 PC3 6H-quinidine gluconate-10.0
